CPC016 SKB 24H-sb 218078-10.0
Homo sapiens, Enrichr library LINCS L1000 Chem Pert

Set type: genes differentially expressed after treatment with a drug or compound
Resource: https://clue.io/

Up-regulated or higher (130):
- CEP76 (centrosomal protein 76)
- GOLGA8A (golgin A8 family member A)
- TIMP3 (TIMP metallopeptidase inhibitor 3)
- SLC39A4 (solute carrier family 39 member 4)
- PIP4K2B (phosphatidylinositol-5-phosphate 4-kinase type 2 beta)
- HLF (HLF transcription factor, PAR bZIP family member)
- DNASE1L2 (deoxyribonuclease 1 like 2)
- FHL5 (four and a half LIM domains 5)
- AVIL (advillin)
- MYO1F (myosin IF)
- CCNI (cyclin I)
- GSAP (gamma-secretase activating protein)
- ZNF814 (zinc finger protein 814)
- ZNF816 (zinc finger protein 816)
- PRKAG2 (protein kinase AMP-activated non-catalytic subunit gamma 2)
- BICD2 (BICD cargo adaptor 2)
- HEATR1 (HEAT repeat containing 1)
- ARHGEF3 (Rho guanine nucleotide exchange factor 3)
- AGER (advanced glycosylation end-product specific receptor)
- HTR5A (5-hydroxytryptamine receptor 5A)
- ASB6 (ankyrin repeat and SOCS box containing 6)
- HSPH1 (heat shock protein family H (Hsp110) member 1)
- AEN (apoptosis enhancing nuclease)
- PIP4K2A (phosphatidylinositol-5-phosphate 4-kinase type 2 alpha)
- BCL2L13 (BCL2 like 13)
- APOE (apolipoprotein E)
- GLIPR1 (GLI pathogenesis related 1)
- ARIH1 (ariadne RBR E3 ubiquitin protein ligase 1)
- GART (phosphoribosylglycinamide formyltransferase, phosphoribosylglycinamide synthetase, phosphoribosylaminoimidazole synthetase)
- CBLL1 (Cbl proto-oncogene like 1)
- B4GALNT1 (beta-1,4-N-acetyl-galactosaminyltransferase 1)
- MLLT11 (MLLT11 transcription factor 7 cofactor)
- CNOT1 (CCR4-NOT transcription complex subunit 1)
- CD58 (CD58 molecule)
- REEP4 (receptor accessory protein 4)
- KDSR (3-ketodihydrosphingosine reductase)
- CCL25 (C-C motif chemokine ligand 25)
- DHX15 (DEAH-box helicase 15)
- ABCA5 (ATP binding cassette subfamily A member 5)
- PGGT1B (protein geranylgeranyltransferase type I subunit beta)
- ELP1 (elongator acetyltransferase complex subunit 1)
- VPS35L (VPS35 endosomal protein sorting factor like)
- APOOL (apolipoprotein O like)
- FGFR2 (fibroblast growth factor receptor 2)
- OR7A5 (olfactory receptor family 7 subfamily A member 5)
- LRIG2 (leucine rich repeats and immunoglobulin like domains 2)
- QPCTL (glutaminyl-peptide cyclotransferase like)
- ACOX1 (acyl-CoA oxidase 1)
- ANAPC5 (anaphase promoting complex subunit 5)
- DICER1 (dicer 1, ribonuclease III)
- GYS1 (glycogen synthase 1)
- PTPRF (protein tyrosine phosphatase receptor type F)
- ASF1B (anti-silencing function 1B histone chaperone)
- CAPZA1 (capping actin protein of muscle Z-line subunit alpha 1)
- GGTLC1 (gamma-glutamyltransferase light chain 1)
- HECW1 (HECT, C2 and WW domain containing E3 ubiquitin protein ligase 1)
- UBE2C (ubiquitin conjugating enzyme E2 C)
- MVB12B (multivesicular body subunit 12B)
- STK10 (serine/threonine kinase 10)
- CDH3 (cadherin 3)
- ATF5 (activating transcription factor 5)
- CACYBP (calcyclin binding protein)
- BFSP2 (beaded filament structural protein 2)
- ALMS1 (ALMS1 centrosome and basal body associated protein)
- GUCY1B1 (guanylate cyclase 1 soluble subunit beta 1)
- MAGEB3 (MAGE family member B3)
- PYY (peptide YY)
- ASMTL (acetylserotonin O-methyltransferase like)
- ACTG1 (actin gamma 1)
- HEXB (hexosaminidase subunit beta)
- CLEC10A (C-type lectin domain containing 10A)
- OCEL1 (occludin/ELL domain containing 1)
- TMEM50A (transmembrane protein 50A)
- ZNF813 (zinc finger protein 813)
- ASRGL1 (asparaginase and isoaspartyl peptidase 1)
- FMO3 (flavin containing dimethylaniline monoxygenase 3)
- ZNF586 (zinc finger protein 586)
- DHRS7 (dehydrogenase/reductase 7)
- ABCG4 (ATP binding cassette subfamily G member 4)
- KRT5 (keratin 5)
- BCLAF1 (BCL2 associated transcription factor 1)
- LPGAT1 (lysophosphatidylglycerol acyltransferase 1)
- DYRK2 (dual specificity tyrosine phosphorylation regulated kinase 2)
- CNPPD1 (cyclin Pas1/PHO80 domain containing 1)
- EPRS1 (glutamyl-prolyl-tRNA synthetase 1)
- ARMC6 (armadillo repeat containing 6)
- CDC14A (cell division cycle 14A)
- ATXN2L (ataxin 2 like)
- CDK13 (cyclin dependent kinase 13)
- FAM50B (family with sequence similarity 50 member B)
- DPT (dermatopontin)
- CBX3 (chromobox 3)
- ARMC8 (armadillo repeat containing 8)
- CDK4 (cyclin dependent kinase 4)
- HRAS (HRas proto-oncogene, GTPase)
- SH3BP5 (SH3 domain binding protein 5)
- CAD (carbamoyl-phosphate synthetase 2, aspartate transcarbamylase, and dihydroorotase)
- CPSF7 (cleavage and polyadenylation specific factor 7)
- VIPAS39 (VPS33B interacting protein, apical-basolateral polarity regulator, spe-39 homolog)
- PLPP3 (phospholipid phosphatase 3)
- ALDH1L1 (aldehyde dehydrogenase 1 family member L1)
- IPPK (inositol-pentakisphosphate 2-kinase)
- HNRNPD (heterogeneous nuclear ribonucleoprotein D)
- ARID5B (AT-rich interaction domain 5B)
- NUDT2 (nudix hydrolase 2)
- GTPBP8 (GTP binding protein 8)
- MELK (maternal embryonic leucine zipper kinase)
- KCND3 (potassium voltage-gated channel subfamily D member 3)
- WSB2 (WD repeat and SOCS box containing 2)
- ACTR8 (actin related protein 8)
- AIRIM (AFG2 interacting ribosome maturation factor)
- KDM5D (lysine demethylase 5D)
- CHMP4A (charged multivesicular body protein 4A)
- CYP2W1 (cytochrome P450 family 2 subfamily W member 1)
- DGCR8 (DGCR8 microprocessor complex subunit)
- WNT7A (Wnt family member 7A)
- GOLGA3 (golgin A3)
- AP2B1 (adaptor related protein complex 2 subunit beta 1)
- AGA (aspartylglucosaminidase)
- CHI3L1 (chitinase 3 like 1)
- GGT1 (gamma-glutamyltransferase 1)
- JAG1 (jagged canonical Notch ligand 1)
- NOP14-AS1 (NOP14 antisense RNA 1)
- GP9 (glycoprotein IX platelet)
- GALNT3 (polypeptide N-acetylgalactosaminyltransferase 3)
- OGT (O-linked N-acetylglucosamine (GlcNAc) transferase)
- DGCR6L (DiGeorge syndrome critical region gene 6 like)
- STAC (SH3 and cysteine rich domain)
- CLEC11A (C-type lectin domain containing 11A)
- ASGR1 (asialoglycoprotein receptor 1)

Down-regulated or lower (101):
NR3C1, ARHGAP26, ABCA2, COX7C, CCDC25, NOP14-AS1, PLK1, NUP133, NUP98, ACTG1, CAV1, ASB8, CCPG1, CD7, GCG, CLEC1B, IFT122, NPHS1, AQP4, ASMT, CALM1, TESK1, CDO1, CREBL2, PPID,
TCF3, LOC220594, ELAVL1, LILRB2, APOA1, NRXN2, TCF20, NCKAP1, LHFPL6, CR2, FOXG1, ALDOA, AMZ2, EBP, TEFM, NR2E3, CDC14B, AMIGO2, CAPRIN1, PPIB, FOXD2, BCLAF1, ANKRD12, C2CD2, AURKA,
NPM1, PPP4C, CLEC7A, FERMT2, SGCB, CEACAM5, TIMM17B, PLXND1, COX7B, CLTB, ARID3B, ADO, EPAS1, CMPK1, BLK, ISG20, ADAM28, PTPN13, VCL, PPIC, MAP1LC3C, ABAT, NPHS2, NRG1, GFPT1,
CEBPZ, ALDH9A1, KIF5C, CMA1, ACKR4, ATG4A, DYRK1B, DYNC2LI1, CPNE3, CHERP, LMF2, WASHC4, CD320, ASPH, CD81, COX7A2, COPS7B, LINC03124, DMRT1, PLEKHH3, PYY, HTR3A, COPS8, IQCH, DRD1,
COLGALT2
